Gene list: SA-424233
Species: Homo sapiens
Database: Enrichr library LINCS L1000 Chem Pert Consensus Sigs
Set type: genes differentially expressed after treatment with a drug or compound
Resource: https://maayanlab.cloud/sigcom-lincs/#/Download

Up-regulated or higher (245):
ABCG2, ADAM28, ADAMTS5, ADAP2, ADCY7, ADGRG6, ADH1B, ADH1C, AHNAK2, AHSG, AK4, AKR1B10, ALDH1A1, ALOX5AP, AMBP, ANO1, ANXA4, ANXA5, ANXA9, AOX1, AP1S2, APOA2, APOB, APOD, AQP3,
ARG1, ARPC1B, ASRGL1, ATF1, AZIN1, BACE2, BCHE, BTG1, C1QB, C3, C5, C7, C9, CCL19, CD14, CD163, CD302, CD52, CDC25B, CEBPB, CEP57, CFB, CFD, CGA, CHCHD7,
CHST7, CLEC11A, CLEC4A, CLEC7A, CLGN, COG2, COL14A1, COL6A2, CP, CPQ, CREM, CRP, CSF2RB, CSTA, CTSB, CTSK, CTSS, CXCL10, CXCL8, CYCS, CYP26B1, CYP2C8, CYTH4, DCN, DDX39A,
DEFB1, DIO1, DNMT1, DSP, EDEM3, EHF, EIF3G, ENPP1, EPHA3, F13A1, FABP4, FCER1G, FCGBP, FCGR2B, FCGRT, FGG, FGL1, FLG, FN1, FOLR2, FST, FXYD3, FYB1, G3BP1, GALNT6,
GC, GLDC, GPR137B, GPX2, GRB14, GREB1, GSDME, HAL, HDGFL3, HGD, HGF, HHEX, HLA-DQA1, HMGA1, HMOX1, HNMT, HPGD, HSD11B1, HSD17B2, IER5, IGFBP1, IGSF6, IL10RA, IL1RN, IL33,
ITGAM, KAT2B, KMO, KRT14, KRT19, KRT23, KRT5, KYNU, LAMA2, LCN2, LGALS8, LITAF, LMO4, LXN, LYZ, MATN2, MB, MBP, ME1, MEIS1, METRN, MFHAS1, MMP12, MORC4, MS4A4A,
MSR1, MUC16, MUC5B, MYO5A, MYRF, NBPF10, NIP7, NKX2-2, NOTCH2NLA, NRIP1, NT5E, NUCKS1, NUPR1, OAT, OGN, OLR1, OSR2, P2RY14, PDCD4, PDE1A, PEG3, PERP, PHLDA2, PIK3R1, PLA2G15,
PLCL2, PLEK2, PLPP3, PLTP, PPIB, PROM1, PYROXD1, RAMP1, RARRES1, REEP5, RGCC, RGS10, RIOK3, RNASE6, S100A11, S100A7, S100A8, S100A9, S100P, SAMD4A, SAMHD1, SCGB2A1, SCRG1, SCYL3, SELL,
SELPLG, SERPINB4, SERPINB7, SERPINF1, SGMS1, SGPP1, SHTN1, SIGLEC1, SLC19A2, SLC24A3, SLC25A6, SLC30A1, SLC38A4, SLC38A6, SLC7A7, SMPDL3A, SORD, SRPX, ST3GAL6, STK10, SYCP2, TCF21, TES, TF, TFPI2,
TFRC, TGFBR3, TGIF2, TIMM22, TIMP4, TM4SF4, TMEM45A, TMOD1, TNS3, TREM2, TRPS1, TUBB2A, TYROBP, UCP2, VAMP8, VSIG4, VTN, WFDC1, XPO7, ZKSCAN1

Down-regulated or lower (244):
SUN1, SV2A, MT1E, EYA1, SLC34A2, LAMP5, LGR4, DPYD, CNN3, TSPAN13, TXNDC9, NEDD9, ADGRL2, HOXB6, GRIA2, GPD1L, CYP46A1, PLEKHM1, RGS5, ICA1, ST6GALNAC5, MICAL2, FNBP1L, COMP, LMO3,
PAX5, LSS, ID1, DHCR24, IFITM2, UBQLN2, MBIP, P3H2, CCN2, ADIRF, CEACAM5, CRIP2, F3, NTRK2, PSMB3, SIRT3, SFTPD, TIMP1, CYBRD1, DDX10, IGFBP5, CKB, CDH2, CDH11, NBEAL2,
SFRP4, ECPAS, PSMA1, CDK4, SPAG16, MRM2, JAM3, PSMA2, MIOS, EMP1, CYP1B1, ZNF12, PNN, BCAM, TMEM243, TWIST1, LRP4, ITPRID2, IFI16, CTDSP2, CDC42EP3, BEX1, TSPYL4, EPHB2, CDA,
PARP2, LIMCH1, CXCL14, TSPAN6, SFTPA2, SPOCK1, ROGDI, NPY, RAC1, NPY1R, ICAM1, TSPAN7, RPA3, DAD1, FASTKD3, SLC16A1, KCNS3, FSTL1, MAP7, PLS3, CWC25, LBH, CEACAM6, NNMT, P2RX5,
MRPS30, MYO6, SCNN1A, UCHL1, EIF4G3, HOXD1, AIMP2, DNAJA1, MEX3D, EIF2AK1, TMPRSS2, DUOX2, PIP4K2B, IFI44, SERPINI1, ACACA, ZNF185, ZDHHC4, ID3, BCL11A, CLDN3, PCGF3, CRABP2, FOXG1, ECM1,
CTR9, COXFA4, STK39, ACVR1B, BUB1, NDC80, PMEPA1, DCLK1, WIPI2, MET, MKNK2, SFTPB, PGGHG, PPP1R3C, ACSL1, SLCO2A1, PDE2A, SEC14L1, CIT, ALCAM, TLR4, MXRA8, TNFSF10, CTNND1, SPARC,
KLK6, NPTX2, PDGFC, TAGLN, FGF13, TARP, CHST1, SUPT16H, CASP2, LASP1, CALCRL, ZDHHC11, ARVCF, NELL1, CLIC4, SULF1, MS4A1, UNC13B, SYBU, MALL, ATP9A, FKBP5, GJA1, TAF15, GNAI1,
PLAAT4, AQP1, AZGP1, IPO13, HLA-DQB1, CCN1, ITGBL1, EIF3B, RGS4, IFT57, RRAS2, NDNF, CD79A, EIF5B, PTK7, MGP, NUDT1, COL10A1, RGS3, SCGB1A1, PCGF2, MCTS1, SLC6A8, LDB2, ENPP2,
IGF2BP3, EPHB6, JCHAIN, CX3CL1, KLF7, GPRC5A, PLAAT3, DHRS11, FABP6, DPYSL3, FOLR1, POSTN, IFITM3, SCD, CCNB2, CNN2, CEACAM1, IFITM1, ADGRF5, SFTPC, ANKHD1, ADIPOR2, CIAO3, KRT20, FSCN1,
IL13RA2, MRTFB, CFI, BGN, CAVIN2, AKR1C3, THBS4, POU2AF1, PFKFB3, SYT1, C1GALT1, PADI3, RPS6KA2, NDRG1, CD320, RARRES2, NFATC3, NRGN, PLPP1
